Organism: Homo sapiens
Source: Harmonizome dataset CMAP Signatures of Differentially Expressed Genes for Small Molecules
Set type: small molecule perturbation
Association: gene-small molecule associations by differential expression of gene following small molecule perturbation
Measurement: gene expression by microarray

Increased expression (100):
GPR21 PLG TCP11 PAOX LOC399491 OMD APBB2 PID1 DOCK10 WHRN LOC57399 CRYBG2 FAABTP LMNA NDUFAF5 CYP2B6 SPI1 TNFSF10 POU2F2 PHLDB1 DNAAF1 MAPRE3 IL2RA MAPRE2 RNF43
ATP2C2 LCOR MTSS2 RNASE2 PTPRH NF1 GAS2L1 PTPRR TTC22 GNAT1 ITGA4 PLXNC1 MUC1 ING2 GSK3A PPIL2 ZNF710 AKAP8L TBX1 CST4 APAF1 DUSP9 POLDIP3 SPN MMP13
TRPC3 PLD1 ARHGAP35 KYNU FGF3 FGF18 SLC66A1 SLC44A1 PRDX2 PARVA RECQL5 HOXC4 GNG4 SLC48A1 ONECUT2 IGLL1 LRRC2 FUBP1 FBXO2 ANKRD2 GFER RNF122 EYA4 PEAK1 WDR55
ITPR3 HIVEP3 ABCC6 COL1A2 KLK7 GPATCH4 ARID3A FGL1 RIN3 FGB SLIT1 CCDC57 GABRG3 PTPRU RGS6 PAFAH2 TAF1C MINK1 ATP2A3 SULT2B1 LLPH ST6GALNAC5 PICK1 PRX HLCS

Decreased expression (98):
PHKG2, SLC39A7, H2BC4, SRD5A3, SLC35F6, NOCT, FANCE, EIF2AK2, MOB3B, FANCF, CTSK, CCP110, PHLDA3, FRS3, KRT4, MAGEH1, CLDN14, GPALPP1, CNN1, PCOLCE, MRPS15, MGP, TMEM254, NUP62CL, TSC22D4,
NAT1, MFSD6, CLDN1, CRYBA2, MRM1, NPM3, C17orf75, PARM1, GALT, RASSF8, DUSP11, SETMAR, KRT75, BCL9, LATS1, LYRM2, BCKDHA, EHD3, PERP, CXCL3, MSL2, CLCN5, BRIX1, SLITRK5, ZFP69B,
MTRF1, TNFSF13, CYP39A1, ANXA10, ZNF571, ISYNA1, YAF2, OSBP2, SLC29A2, MAPK12, PRKCE, TTBK2, GTF2I, ZC3H12A, TBX19, DAZAP1, FAM120C, DCAF17, ARL14, BCL2L2, ACSL4, ZBTB6, ENTPD7, USP18, KCNJ8,
TMEM51, H2AC17, ETS1, NFKBIL1, PRR7, CD82, ZNF204P, ANAPC10, TMOD3, GPC3, HOXA4, CGREF1, TMC7, TMEM209, IFI6, SLC3A1, C21orf91, USP19, RNF39, FAM204A, ARHGAP24, ABHD8, TAB1

Gene set: Prestwick-920-5056
